# EID3

Organism: Homo sapiens
Source: CM4AI KOLF21J CRISPRi Gene Perturbation Atlas, Harmonizome

Up-regulated genes (204):
EZHIP, NR5A1, KLK6, WNT4, ANGPTL5, ITGA8, ZC3H11C, BEND2, MYL4, NKAPD1, HES2, OR52A5, SPMAP1, TNFRSF9, VTCN1, MSX2, PRSS38, RPS29, BDKRB1, FAM131C, TTC24, LMX1A, ASIC3, TUBB8, THBD,
TMPRSS11A, ADH1A, PTH1R, MYO1A, STAM, POLR3B, COX7B2, SCN3A, MAS1, SMDT1, CLDN25, SOX17, C3orf80, ANXA8, RGS9BP, SPACA1, COL22A1, GADD45A, ERLEC1, C8orf89, APOL1, PSKH2, CFAP45, PIWIL3, CCDC170,
UGT3A1, TARDBP, CLEC2A, IP6K3, FCER2, CD6, SLC9A2, LEP, PF4V1, MYH13, DNAI4, SPX, ZNF202, ADRA1B, RXRG, MUCL1, ZNF366, CCDC177, GAS2L2, TMPRSS7, TLE7, MYH7B, B4GALNT2, ROPN1L, KCNH1,
TGM4, TM4SF20, MROH5, GH1, GC, SPDYC, TLR4, QPCT, CIMAP1D, TGM3, SLC23A3, CLDN9, AGXT2, CELA2A, FUT3, LHX5, GJD2, CPLX4, TMEM176B, LY6G6D, ZDHHC23, VCX, GBX1, BAHCC1, PRSS33,
ELF2, HS3ST1, CCER2, NUP155, KLHL1, OR1L6, TMEM232, KCNA2, TLR5, POU2AF1, OR51B5, TMEM191B, SLC27A4, CD80, AVPR1B, VARS2, SPDEF, DYDC1, CX3CR1, CRTAM, GALNTL5, SUDS3, PSORS1C1, CYP4X1, FNDC8,
LRRCC1, SMIM35, TMEM168, IDI2, FATE1, SLC25A41, GRK1, AQP7, MAB21L2, CIMIP6, PBOV1, SGO1, C22orf31, H2AC1, PIGL, PIH1D1, ALLC, SLC12A4, KLK4, ELAVL4, SLC12A7, SMIM38, C17orf113, COXFA4L2, SETD3,
GOLGA8K, MAMLD1, CENATAC, CPLX3, NCKAP1L, VTI1A, PIGZ, PSMA2, PVRIG, FGF18, UROC1, NKX2-6, PCDHGB1, CTAGE4, TMEM52B, TRIM31, ATP1A4, ZNF615, TMEM100, SLC6A3, TRIM65, TOMM20L, ALG10B, NYAP2, FOXH1,
NDUFA11, DEFB108B, METTL25B, CATSPERZ, ORC2, RIT1, ART4, NTM, XCL1, FGF10, A1CF, NKAPL, VAX2, ALDOB, TRIM46, SBK3, TCAP, CRX, TCHH, ANKS1B, IL1A, GOLGA8N, TPSB2, DCT, TPPP3,
CLEC1A, SARM1, NOTUM, C1orf232
